Organism: Homo sapiens
Source: Harmonizome dataset PerturbAtlas Signatures of Differentially Expressed Genes for Gene Perturbations
Set type: gene perturbation
Association: gene-gene perturbation associations by differential expression of gene A following perturbation of gene B
Measurement: gene expression by RNA-seq

Increased expression (100):
PSMA7, REPIN1, DBN1, CDK16, CDKN1A, STC2, CRIP2, PKN1, G6PD, CA12, SLC3A2, MYL6, DGKZ, PRSS23, PIAS3, DNAJB6, ANXA2, PXDN, XPO6, DBNDD1, AREG, CSTB, RHOB, DHRS2, SLC39A6,
STAU1, FOSL2, GSE1, GREB1, MYOF, ZYX, TXNRD1, RTL8C, THBS1, GPX4, PI4KB, PTPRK, SLC2A4RG, SOX4, CACNA1H, LAMC1, SRP14, RTN4, GFRA1, PDIA4, CXXC5, CCN5, INPPL1, LDOC1, SND1,
ABAT, AGAP3, YWHAG, SLC4A2, MAP4, MTPN, UGDH, TMSB4X, JAK1, MKRN1, RARA, CTSD, WWP1, AP1S1, CHMP4A, PPP3CA, FTL, TSPAN15, NOTCH3, PLOD3, EEIG1, NPLOC4, GPC1, EEF1A2, METRN,
UBE3C, ECE1, HSPB1, TMSB10, BAG3, IMPDH1, SLC7A5, PLOD2, MGAT5, JUP, ITPK1, TRIP6, MBOAT7, H2AJ, TBC1D16, ESYT1, ULK1, FLNA, CERS2, PREX1, GRINA, IGFBP4, CUX1, CRABP2, BCAS3

Decreased expression (100):
- C9orf152 (chromosome 9 open reading frame 152)
- NELL2 (neural EGFL like 2)
- SPOCK2 (SPARC (osteonectin), cwcv and kazal like domains proteoglycan 2)
- SOX2 (SRY-box transcription factor 2)
- UPK3A (uroplakin 3A)
- MAB21L4 (mab-21 like 4)
- CETN3 (centrin 3)
- SYCP2 (synaptonemal complex protein 2)
- KLF13 (KLF transcription factor 13)
- SLC4A11 (solute carrier family 4 member 11)
- SLC16A5 (solute carrier family 16 member 5)
- FMNL3 (formin like 3)
- NAB1 (NGFI-A binding protein 1)
- TENT5C (terminal nucleotidyltransferase 5C)
- PPWD1 (peptidylprolyl isomerase domain and WD repeat containing 1)
- MDFIC (MyoD family inhibitor domain containing)
- PARM1 (prostate androgen-regulated mucin-like protein 1)
- SUSD2 (sushi domain containing 2)
- CEPT1 (choline/ethanolamine phosphotransferase 1)
- TGFB3 (transforming growth factor beta 3)
- MEF2C (myocyte enhancer factor 2C)
- ATP8A1 (ATPase phospholipid transporting 8A1)
- UTP15 (UTP15 small subunit processome component)
- TM4SF1 (transmembrane 4 L six family member 1)
- KCNC4 (potassium voltage-gated channel subfamily C member 4)
- LTBP4 (latent transforming growth factor beta binding protein 4)
- VAT1L (vesicle amine transport 1 like)
- ACSL4 (acyl-CoA synthetase long chain family member 4)
- SEMA4A (semaphorin 4A)
- VGLL1 (vestigial like family member 1)
- ADPRHL1 (ADP-ribosylhydrolase like 1)
- CAPN5 (calpain 5)
- SEPTIN10 (septin 10)
- CAPN9 (calpain 9)
- ST6GALNAC4 (ST6 N-acetylgalactosaminide alpha-2,6-sialyltransferase 4)
- ST6GALNAC2 (ST6 N-acetylgalactosaminide alpha-2,6-sialyltransferase 2)
- SHROOM1 (shroom family member 1)
- TSPAN1 (tetraspanin 1)
- PCCA (propionyl-CoA carboxylase subunit alpha)
- GCAT (glycine C-acetyltransferase)
- ZBTB10 (zinc finger and BTB domain containing 10)
- RTKN (rhotekin)
- SLPI (secretory leukocyte peptidase inhibitor)
- NEMP2 (nuclear envelope integral membrane protein 2)
- CCDC125 (coiled-coil domain containing 125)
- PTPRN2 (protein tyrosine phosphatase receptor type N2)
- CYP2S1 (cytochrome P450 family 2 subfamily S member 1)
- CAPN8 (calpain 8)
- MPPED2 (metallophosphoesterase domain containing 2)
- PDE4D (phosphodiesterase 4D)
- CHST3 (carbohydrate sulfotransferase 3)
- SLC4A8 (solute carrier family 4 member 8)
- LIN7A (lin-7 cell polarity scaffold A)
- PCDH10 (protocadherin 10)
- SORCS2 (sortilin related VPS10 domain containing receptor 2)
- MAPK4 (mitogen-activated protein kinase 4)
- SLAIN1 (SLAIN family member 1)
- HMGCS2 (3-hydroxy-3-methylglutaryl-CoA synthase 2)
- HEG1 (heart development protein with EGF like domains 1)
- ARHGAP42 (Rho GTPase activating protein 42)
- DAPK1 (death associated protein kinase 1)
- GDPD3 (glycerophosphodiester phosphodiesterase domain containing 3)
- CKMT1B (creatine kinase, mitochondrial 1B)
- CKMT1A (creatine kinase, mitochondrial 1A)
- UPK2 (uroplakin 2)
- MSMB (microseminoprotein beta)
- PDK4 (pyruvate dehydrogenase kinase 4)
- WNT10B (Wnt family member 10B)
- ASTN2 (astrotactin 2)
- CDC42EP5 (CDC42 effector protein 5)
- MPC1 (mitochondrial pyruvate carrier 1)
- RAPGEF3 (Rap guanine nucleotide exchange factor 3)
- DHRS13 (dehydrogenase/reductase 13)
- KCTD12 (potassium channel tetramerization domain containing 12)
- HSD17B11 (hydroxysteroid 17-beta dehydrogenase 11)
- PLBD1 (phospholipase B domain containing 1)
- ADGRV1 (adhesion G protein-coupled receptor V1)
- ASCL2 (achaete-scute family bHLH transcription factor 2)
- CTDSPL (CTD small phosphatase like)
- APCDD1 (APC down-regulated 1)
- RIOK2 (RIO kinase 2)
- SGCG (sarcoglycan gamma)
- SGCE (sarcoglycan epsilon)
- EPHB6 (EPH receptor B6)
- PBX3 (PBX homeobox 3)
- SLC44A3 (solute carrier family 44 member 3)
- RNF145 (ring finger protein 145)
- CCNO (cyclin O)
- GALNT12 (polypeptide N-acetylgalactosaminyltransferase 12)
- ACOX2 (acyl-CoA oxidase 2)
- KRT4 (keratin 4)
- RUNX1T1 (RUNX1 partner transcriptional co-repressor 1)
- LYSMD3 (LysM domain containing 3)
- HCAR1 (hydroxycarboxylic acid receptor 1)
- WDR72 (WD repeat domain 72)
- TRIM29 (tripartite motif containing 29)
- STARD4 (StAR related lipid transfer domain containing 4)
- PPFIBP2 (PPFIB scaffold protein 2)
- CYP2J2 (cytochrome P450 family 2 subfamily J member 2)
- SHH (sonic hedgehog signaling molecule)

Gene list: Perturb_2494_Mut_ESR1_SRP254635
Mut perturbation targeting ESR1 in breast cancer cell MCF7-Luc cell line (Study accession: SRP254635) (PerturbAtlas)
